Organism: Homo sapiens
Source: Enrichr library HDSigDB Human 2021
Set type: gene signatures collected for Huntington's disease research
Resource: https://www.hdinhd.org/

Genes (13):
- CARTPT (CART prepropeptide)
- COL6A5 (collagen type VI alpha 5 chain)
- FAP (fibroblast activation protein alpha)
- KLK10 (kallikrein related peptidase 10)
- MCUB (mitochondrial calcium uniporter dominant negative subunit beta)
- NMU (neuromedin U)
- NPFFR2 (neuropeptide FF receptor 2)
- PNOC (prepronociceptin)
- PTH2R (parathyroid hormone 2 receptor)
- RPRM (reprimo, TP53 dependent G2 arrest mediator homolog)
- SSTR1 (somatostatin receptor 1)
- STYXL2 (serine/threonine/tyrosine interacting like 2)
- SYT10 (synaptotagmin 10)

Set: Markers Of Posterior Group Of Nuclei In Dorthal Thalamus PMID22996553
Study: PMID:22996553
